# Module Co-Expressed Consistently Spectrum GSE142670 1

Organism: Homo sapiens
Source: Enrichr library RNAseq Automatic GEO Signatures Human
Set type: genes differentially expressed between conditions of a GEO RNA-seq study

Up-regulated or higher (250):
ACO1, ADD3, ADK, AGTRAP, AHCYL1, AIDA, ALDH9A1, ANO6, ANXA5, ANXA6, ANXA7, ARHGAP5, ARHGEF10, ARHGEF17, ARHGEF26, ARL1, ASCC3, ASPH, ATRAID, BCAP29, C6orf120, CALD1, CALU, CASP7, CAST,
CCND2, CCNG1, CDC16, CEP112, CHST14, CIB1, CLIC4, CLNS1A, CMTM6, CNN3, COL4A5, COPZ1, CRISPLD1, CTDSP1, CTNNA1, DAP, DARS1, DLG1, DOCK1, DPY19L4, DYRK4, ECI2, EEF1A1, EIF2AK4, EIF3E,
EIF3H, ELF1, EMC2, ENO1, EPB41L2, ERBB2, ERBIN, ERLIN2, ESD, EXTL2, FKBP10, FSTL1, GANAB, GJA1, GLI3, GLO1, GLT8D1, GLUD1, GNAI2, GNB4, GNG12, HADHA, HADHB, HIBADH, HIGD1A,
HSD17B12, HSD17B4, HSP90B1, IGFBP2, INPPL1, IQCK, IQGAP1, ITGB1, JAM3, KHNYN, LACTB2, LAMA1, LAMC1, LDLRAD3, LIPA, LTA4H, MAGT1, MOB1A, MSN, NACA, NAGA, NAP1L1, NAT1, NBPF14, NDUFB5,
NEDD1, NEK7, NFKB2, NID1, NOTCH2, NOTCH3, NXT2, P4HB, PAFAH2, PAPOLA, PARD3, PARP4, PAWR, PDIA3, PDIA4, PDIA6, PDLIM5, PEX19, PEX2, PFDN5, PGRMC2, PIGF, PIGN, PLIN3, PLS3,
POT1, PPP2R5A, PPT1, PRDX6, PRKD3, PSAT1, PTK2, PTPN13, RAB13, RACK1, RAI14, RCN1, REST, RHEB, RHOA, RHOQ, RP11-611O2.3, RP2, RPL10, RPL10A, RPL11, RPL12, RPL17, RPL19, RPL21,
RPL22, RPL23, RPL23A, RPL23AP42, RPL24, RPL26, RPL27, RPL27A, RPL29, RPL30, RPL31, RPL32, RPL34, RPL35A, RPL36, RPL36A, RPL37A, RPL38, RPL39, RPL41, RPL5, RPL6, RPL7, RPL7A, RPLP0,
RPLP1, RPLP2, RPS10, RPS11, RPS12, RPS13, RPS15, RPS15A, RPS16, RPS17, RPS18, RPS19, RPS2, RPS20, RPS24, RPS25, RPS27, RPS27A, RPS29, RPS3A, RPS6, RPS7, RPS8, RREB1, RYK,
S1PR3, SASH1, SCAF11, SDC2, SDCBP, SDHD, SEPTIN2, SEPTIN7, SERPINH1, SGCE, SH3BGRL, SLC16A1, SLC39A8, SMIM30, SMO, SNX5, SP1, SPART, SPICE1, SPTLC1, STT3A, STT3B, STXBP3, SYPL1, TCF7L1,
TCTN3, TEAD1, TJP1, TLN1, TMEM123, TMEM98, TOP2A, TPI1, TPT1, TRAM1, TRIM21, TRIM5, TTC23, TTC8, TULP3, TXNDC12, UBXN2A, UFL1, VAMP3, VCL, VIM, WASF2, XPOT, YAP1, YES1

Down-regulated or lower (250):
KCTD13, MAP7D1, BIN1, KLC2, TMEM229B, GALNTL6, HECW1, MTMR4, CHD5, TAOK2, VPS9D1, DRP2, CSRNP2, ZNF804B, ARHGAP27, MON1A, ADAP1, LIME1, CAMK2B, GLTPD2, SPNS2, MADD, MTCL2, ZNF324, PTPN5,
TTC9B, TEKTIP1, DGKE, RNASEK-C17orf49, CIC, DEF8, RP4-583P15.15, GPSM1, LRRTM1, ARTN, TUBGCP6, ASPHD1, AUTS2, TMEM179, TRAPPC14, PHACTR1, WDR97, HS6ST3, SLC30A3, UNC79, MCOLN1, WDR24, PDIA2, RP11-411B6.6, RALGDS,
CHN2, EPHA10, NEUROD2, TRMT44, PACS2, KCND2, MFSD6, TMEM86B, ZZEF1, MPRIP, ARHGDIG, NIBAN3, ANKLE1, DDX25, TFR2, FAM241B, PGAP1, DGKQ, IQSEC3, AMER3, SLX4, TMEM191C, RGS12, LANCL2, SVOP,
CAMSAP1, SLC26A10P, DGAT1, SPTBN2, ARHGAP35, STX1A, CALN1, CNTNAP5, PPP1R9B, GFOD2, SRC, CTD-2369P2.10, ANKS3, DAO, NICN1, MSANTD1, SIRT6, ATP2B3, CKMT1A, PPP1R37, ZMIZ2, TRMT112P3, SYT5, RP11-958N24.1, USP22,
TMEFF1, FAAH, VIP, AMBRA1, C15orf62, BRF1, SPIRE2, WDR37, RTN2, DNM1P51, ADAM1A, ASIC4, SETD1B, RNF112, SLC4A10, KCNK4, ACAP3, FAM117B, CKMT1B, CYP2D7, SHF, CLCN6, ZNRF1, SLC6A5, RPS6KL1,
FAAP100, PDZD7, ZFYVE27, ZNF500, NEURL1, MLYCD, HIP1R, MAU2, CERS6, RBFOX3, CPEB3, MYO18A, ZNF821, CDHR2, TTLL11, RIMS1, ZCCHC14, ZBTB8B, P2RX5-TAX1BP3, RGS7, PITHD1, ZFTA, PLEKHM1P1, PODXL2, TNK1,
RP1-27O5.3, POU2F2, ZNF713, TRIM46, RAB9B, UBAP1L, GOLGA7B, CSMD3, CEND1, MGAT3, CHFR, TRIM3, FSD1, PPFIA3, FRS3, NYAP2, KSR2, FAXC, MATCAP1, ULK3, C20orf204, ABCB9, GFOD1, SYT16, CNTN5,
VARS2, TECTA, DGKD, PPP1R13B, KCNQ2, MARCHF1, CHRM3, RP11-599B13.6, STRIP1, VSTM2A, SUPT5H, CFP, HSF4, FOXD4L1, IMPG2, TSLIG3C, ERC2, CNTNAP4, BHLHE22, ATXN7L2, KBTBD6, PICK1, ADAM11, GGT7, ANK1,
CNKSR1, RUNDC3B, ANKRD13D, BICDL1, PRSS53, PROM2, CCDC78, ZNF316, HGFAC, PIP5K1C, LY6G5C, EVL, TDRD12, LHFPL4, MPP3, B4GALNT4, ZGLP1, NGB, AOC2, NCDN, COL11A2, TGM1, SLC45A2, CLUHP3, CCDC85A,
ZFP41, GPR61, SS18L1, GJC2, MGRN1, RP11-927P21.7, RP11-5A19.5, AGAP3, DPF1, ZNF804A, SLC12A5, MST1R, SYN1, CYP2D6, FUT7, NXPH2, CDK5R2, SYN3, ACTL6B, P2RX5, GMIP, ZNF445, RP11-96L14.7, SYT3, ZNF512B

Study: GSE142670
